Organism: Mus musculus (genes given as human orthologs)
Source: Harmonizome dataset RummaGEO Gene Perturbation Signatures
Set type: gene perturbation
Association: gene-gene perturbation associations by differential expression of genes across RNA-seq samples from NCBI GEO
Measurement: gene expression by RNA-seq

Increased expression (1044):
ABCB1, ABCC4, ABCD2, ABCG1, ABHD12, ABR, ACAP1, ACOX3, ACP2, ACP5, ACTR3, ADA, ADAM17, ADAM19, ADAM8, ADGRE1, ADM2, ADPRH, ADRA2A, ADRA2C, AFMID, AGA, AHNAK2, AICDA, AIG1,
AIM2, AJM1, AKR1A1, AKR1B1, ALDH18A1, ALDH1L2, ALDOC, AMMECR1, AMN, AMZ1, ANKDD1A, ANKLE1, ANKRD55, ANO7, ANPEP, ANXA1, ANXA4, AOAH, APEH, APEX1, APOA4, APOBEC1, APOBR, APOC2, APOE,
APRT, AQP9, ARF5, ARHGAP11A, ARHGAP15, ARHGAP19, ARHGAP25, ARHGAP30, ARHGAP9, ARHGDIB, ARID3A, ARL11, ARNT2, ARPC1B, ARPC4, ARPC5, ARPC5L, ARRDC4, ARSG, ASF1B, ASIP, ASS1, ASXL1, ATAT1, ATF3,
ATOSA, ATP10B, ATP1A3, ATP6AP2, ATP6V0A1, ATP6V0C, ATP6V0D1, ATP6V0D2, ATP6V1A, ATP6V1B2, ATP6V1C1, AWAT1, B2M, B3GALT5, B3GNT7, B4GALNT1, B9D2, BAK1, BASP1, BATF, BCAP29, BCAT1, BCKDK, BCL11A, BCL2L15,
BCL6, BEND5, BEX2, BHLHA15, BHLHE41, BID, BIN2, BIN3, BIRC2, BLACAT1, BLK, BLNK, BLTP3B, BMF, BMP2K, BOLA2B, BPIFB1, BTG1, BTK, BTLA, C13orf42, C3AR1, C4orf50, C5, C9orf43,
CA13, CABLES2, CACNA1A, CACNA1E, CACNA1H, CAMK1D, CAPG, CAPN15, CAPN9, CARD11, CBLC, CC2D2B, CCDC88A, CCDC88B, CCL17, CCR1, CCR10, CCR6, CD14, CD180, CD19, CD200, CD200R1, CD22, CD24,
CD274, CD300A, CD300LB, CD300LF, CD33, CD37, CD44, CD48, CD52, CD53, CD63, CD68, CD74, CD79A, CD79B, CD80, CD83, CD84, CD86, CDC42SE2, CDCA5, CDH23, CDHR1, CDK5RAP3, CDT1,
CEBPA, CELSR3, CENPE, CENPM, CENPS, CEP55, CERK, CFL1, CH25H, CHI3L1, CHMP6, CIAO2A, CIB1, CILP, CKAP4, CKS2, CLCA1, CLDN2, CLEC4D, CLEC5A, CLEC7A, CLINT1, CLMN, CLMP, CLN3,
CLN8, CLPTM1L, CLSPN, CLTA, CLU, CMIP, CMTM7, CNDP2, CNP, CNPY2, COL24A1, COL6A5, COLGALT1, COMMD5, COMTD1, CORO1B, CORO2A, COTL1, COX7A2L, COXFA4L3, CPEB3, CPXM1, CR2, CREB3L1, CREB3L4,
CREG1, CREG2, CRELD2, CRMP1, CRYBB1, CSF2RB, CSMD1, CSTB, CTSA, CTSB, CTSC, CTSD, CTSE, CTSK, CTSL, CTSS, CTSZ, CX3CR1, CXCL16, CXCR4, CXCR5, CYB561D2, CYBA, CYBB, CYFIP2,
CYLD, CYP4V2, CYP7B1, CYTH4, CYTIP, DAGLB, DAP, DAPL1, DCAF15, DCLK1, DCLRE1B, DDHD1, DDX11, DENND11, DENND1B, DENND4B, DERA, DERL3, DGKD, DGKK, DHCR7, DHRS9, DNASE2, DOCK10, DOCK11,
DOCK2, DOCK8, DOK3, DPP3, DPP7, DRC5, DSC2, DSCAM, DTNBP1, DTX4, E2F1, E2F8, EAF2, EDEM1, EDEM2, EEF1A1, EEF1B2, EEF1G, EEF2, EGFL6, EGR2, EIF2AK3, EIF3F, EIF3K, EIF4B,
ELF3, ELF4, ELL2, ELL3, EMP3, ENPP1, ENTPD7, EPS8, ERN1, ERN2, ERO1B, ERP29, ESCO2, ESYT1, EVI2A, EVI2B, F10, F7, FABP5, FABP7, FAM120A, FAM20C, FANCM, FAU, FBXO32,
FBXW7, FCAMR, FCER1G, FCGBP, FCHSD2, FCMR, FCRLA, FDPS, FER1L6, FERMT3, FFAR1, FGA, FGD3, FKBP2, FLVCR1, FMN1, FMNL1, FNDC7, FNDC9, FNIP2, FOXA3, FOXL2, FRRS1, FSTL1, FTH1,
FTL, FUCA1, FUCA2, FUT1, FUT4, FUT8, GABARAP, GADD45G, GALK2, GALNS, GALNT12, GALNT6, GALNT7, GAPT, GAS2L3, GAS7, GATM, GBA1, GCLC, GCNT3, GCSAM, GDF11, GGA2, GGH, GINS2,
GJB1, GLA, GLB1, GLIPR1, GLIPR2, GLRX, GM2A, GMPPA, GNA15, GNE, GNPDA1, GNPTAB, GNS, GOLM1, GP2, GPNMB, GPR137B, GPR157, GPR55, GPR65, GPSM3, GPX1, GRAMD4, GRB2, GREM1,
GRID1, GRN, GSTO1, GUSB, H1-10, H1-2, H1-5, H2AX, H3C1, H3C13, HAAO, HAL, HASPIN, HCLS1, HDAC9, HDC, HELB, HELQ, HEXA, HEXB, HID1, HINT1, HLA-DMB, HLA-DOA, HLA-DOB,
HLA-DQA1, HM13, HMCES, HMGA1, HMOX1, HMOX2, HNF1B, HPGDS, HPSE, HS1BP3, HTR2B, HVCN1, ID2, IFI30, IFNGR2, IGF1, IGF2R, IGSF6, IGSF8, IKZF1, IKZF3, IL10RB, IL17A, IL17RB, IL1RN,
IL21R, IL33, IL33R, IL7R, IL9R, INCENP, ING4, INHBA, INPP4B, INPP5J, INSYN2B, IQGAP1, IRAG2, IRAK2, IRAK3, IRF4, IRF5, ITGA4, ITGA7, ITGAL, ITGAX, ITGB2, ITIH1, ITIH4, ITLN1,
JCHAIN, JPT1, KBTBD12, KCNA3, KCNAB2, KCNN4, KDM2B, KDM3B, KIAA0930, KIF1A, KIF20B, KLHL6, KMO, KRT1, KYNU, LAMP3, LAMTOR2, LAPTM5, LAT2, LAX1, LBP, LCN2, LCP1, LCP2, LGALS3,
LGMN, LHFPL2, LIPA, LIPC, LITAF, LMNB1, LMTK3, LPAR5, LPCAT1, LPCAT2, LPCAT4, LPXN, LRG1, LRP10, LRP11, LRP12, LRP2, LRRC18, LRRC4, LTA, LTA4H, LY6D, LY75, LY86, LY9,
LYL1, MAB21L3, MAFB, MALT1, MAN1A1, MAN1B1, MAN1C1, MAN2A2, MAN2B1, MAN2B2, MANBA, MAP3K1, MAP4K1, MAPK13, MAPKAPK3, MARCHF1, MARS1, MATK, MBD4, MCM7, MCOLN2, MCPH1, MCUB, MEF2B, MEF2C,
METRNL, MFGE8, MFSD12, MFSD2A, MGAT1, MGAT4A, MGLL, MKI67, MKX, MLPH, MMP12, MMP14, MMP19, MOB3B, MOXD1, MPP1, MRC1, MREG, MRGPRE, MRGPRG, MRPL43, MS4A2, MS4A7, MSC, MSH5,
MSR1, MSRB1, MTDH, MTHFD2, MTHFS, MUC1, MUC5AC, MUC5B, MVD, MYBL1, MYO16, MYO1E, MYO1F, MYO5A, MYO7A, MYOF, MZB1, N4BP2L1, NAA40, NAGA, NAGLU, NANS, NARS1, NCAPD2, NCAPG,
NCCRP1, NCEH1, NCF1, NCF2, NCF4, NCKAP1L, NDUFB11, NEIL1, NEK2, NEK6, NEURL1, NFASC, NFKBIE, NHLRC3, NHSL3, NLRC4, NPC2, NPFFR2, NPY, NRCAM, NSA2, NSDHL, NTF4, NTN5, NUGGC,
NWD1, OLR1, OS9, OSM, OSTF1, P2RX1, P2RX4, P2RY14, P2RY2, P2RY6, PABPC1, PAFAH1B3, PALS2, PARP1, PARVG, PAX5, PCDH15, PCDHA6, PCK2, PDCD1, PDCD1LG2, PDE1B, PDIA4, PDZK1IP1, PEDS1,
PES1, PGAP2, PGD, PGLYRP1, PHB2, PHGDH, PI4K2A, PI4KA, PIANP, PIGR, PIK3AP1, PIK3C2B, PIK3CG, PIK3R5, PIK3R6, PIM1, PIP4K2A, PISD, PKDCC, PKIB, PKLR, PLA2G15, PLA2G2C, PLA2G6, PLA2G7,
PLCB2, PLCG2, PLCL2, PLD3, PLEK, PLEKHB2, PLEKHM2, PLEKHO1, PLIN2, PLIN3, PLK1, PLPPR3, PLXNC1, PNPLA7, POLD4, POLR1D, POLR2G, POLR3C, POU2AF1, POU2AF3, POU2F2, PPT1, PRDM1, PRDX4, PREX1,
PRKCB, PRKCD, PRLR, PRMT2IP, PROZ, PRR13, PRR5, PRRC1, PRUNE2, PSAP, PSD4, PSEN2, PSMD8, PTAFR, PTGER4, PTGES, PTGIR, PTK2B, PTPN18, PTPN22, PTPN6, PTPN7, PTPRC, PTPRCAP, PTPRE,
PTPRN2, PYCR1, PYCR2, PYM1, RAB20, RAB7B, RAC2, RACK1, RALGDS, RALGPS2, RASA3, RASA4, RASAL1, RASAL3, RASSF4, RASSF6, RBM47, RCBTB2, RELN, RELT, RENBP, RFC1, RFT1, RFTN1, RGS1,
RGS13, RGS19, RHOH, RILPL2, RNASE1, RNASE6, RNF128, RNF149, RNF166, RNF180, RNF19B, RNH1, RNPEP, RPGRIP1, RPIA, RPL10A, RPL13A, RPL15, RPL18A, RPL23, RPL26, RPL28, RPL30, RPL32, RPL34,
RPL36AL, RPL38, RPL39, RPL4, RPL41, RPL6, RPL7, RPL8, RPL9, RPLP0, RPLP2, RPS11, RPS15A, RPS24, RPS25, RPS27L, RPS29, RPS3, RPS3A, RPS5, RPS6, RPS8, RPS9, RPSA, RRAGD,
RSPO2, RTCA, RTF2, RUBCNL, RUNX2, S100A1, S100G, SACK1F, SASH3, SBK2, SCAMP2, SCIMP, SCIN, SCLY, SCPEP1, SDC1, SDF2, SDF2L1, SEC11C, SEC24D, SEC61A1, SEC61B, SEL1L, SEL1L3, SELPLG,
SEMA4B, SEMA4D, SEPTIN6, SERP1, SERPINA10, SFRP1, SFTPD, SGPL1, SGPP2, SGSH, SH2B2, SH3BGRL3, SH3BP2, SH3KBP1, SH3PXD2B, SHANK1, SHC2, SHCBP1L, SHISA5, SHMT2, SHQ1, SHTN1, SIDT2, SIRPA, SLA,
SLAMF7, SLC11A1, SLC14A1, SLC14A2, SLC15A3, SLC16A3, SLC16A6, SLC17A9, SLC1A2, SLC25A19, SLC26A11, SLC26A4, SLC28A3, SLC29A3, SLC2A1, SLC2A3, SLC33A1, SLC34A2, SLC37A2, SLC38A1, SLC38A10, SLC38A12, SLC39A11, SLC39A2, SLC40A1,
SLC41A2, SLC49A3, SLC5A1, SLC7A11, SLC7A2, SLC7A5, SLC7A7, SLC7A8, SLC9A4, SLC9A7, SLCO2B1, SLCO4C1, SLPI, SLTM, SMAP2, SMARCA4, SND1, SNTG1, SNX16, SNX20, SNX29, SNX30, SNX5, SNX8, SOAT1,
SP5, SPDEF, SPG21, SPI1, SPIB, SPP1, SPSB4, SQLE, SRP9, SSR4, ST18, ST6GAL1, ST6GALNAC4, ST8SIA6, STAB2, STAC2, STAP1, STARD5, STING1, STK10, STXBP2, SULF2, SUSD1, SYK, SYNGR1,
SYNGR2, SYVN1, TACR1, TAF6L, TANK, TBC1D14, TBC1D2, TBC1D9, TBXAS1, TCEAL7, TCIRG1, TDO2, TEC, TENT5C, TEP1, TERT, TES, TFF1, TFF2, TGFBR1, TGIF1, TGM1, THEMIS2, TICAM2, TIFAB,
TIGIT, TINAGL1, TK1, TKT, TLR2, TLR7, TLR8, TLR9, TM4SF19, TM6SF1, TM9SF4, TMC5, TMED3, TMEM106A, TMEM121, TMEM131L, TMEM154, TMEM164, TMEM213, TMEM214, TMEM26, TMEM268, TMEM51, TMEM86A, TMSB10,
TNC, TNFAIP2, TNFAIP3, TNFAIP8, TNFRSF13B, TNFRSF13C, TNFRSF17, TNFRSF1B, TNFSF8, TNIP1, TNS4, TOR4A, TP53I11, TP53INP1, TPD52, TRAM2, TRAPPC6A, TREM2, TRIB3, TRIM14, TRIM17, TRIM29, TRIM59, TRMT112, TRMT6,
TRPV2, TRPV4, TSPAN10, TTF2, TTYH2, TXN, TXNDC11, TXNDC5, TYK2, TYROBP, UBASH3B, UNC93B1, USP35, VARS1, VASH2, VAV1, VAV2, VCP, VIM, VMP1, VNN1, VPS18, VRK2, VSIG1, VSIR,
WAS, WDFY4, WDHD1, WDR7, WDR81, WDR91, WHRN, WIPF1, XBP1, XKR5, XYLT1, ZC3H12D, ZFYVE26, ZMYND15, ZNF280B, ZNF296, ZNF385A, ZRANB3, ZSCAN29

Decreased expression (492):
SDC2, MUC17, INAFM2, NPR2, WWC2, MEDAG, NPTN, PCGF5, MYO1B, PLOD2, SGCB, KDR, NEBL, TACC2, KRT7, TGFBR3, PBX1, GRAMD2A, EPB41L3, GFRA1, EPB41L2, PHACTR1, PARD3B, TNFRSF10B, ZCRB1,
TMEM200B, CRIM1, FGF1, IST1, SLC30A1, DIPK2A, NFIA, VSX1, ARHGAP42, ACSL1, ZNF366, IFI27L2, PLA2R1, NRG1, TM4SF1, MAP4K5, GATA6, NKAIN4, LEP, EFEMP1, PTPN13, SH3TC2, DUSP8, PDLIM5, TNN,
BMP3, RBPMS, PCDHA11, ETS2, ECM2, DLL1, NET1, SNTA1, SYNE1, PHF24, GKAP1, MYCBP2, TBX20, PRKAA2, TGFB1I1, SLC6A15, SLITRK4, CCN3, FITM2, PCDHGB4, TRPC6, USP2, CCDC9B, NRARP, USP54,
BRD1, FAM13A, SORBS1, ARAP3, HSPB7, COBLL1, SLC23A2, LRP3, NHSL2, FHL1, ADGRL1, ATXN7, PRKCI, BOC, CADM1, RAB6B, STARD9, GBE1, DMD, SHISA6, NID2, LHFPL1, TENT4A, PLIN4, SEMA3A,
RARRES2, EPB41L5, NOSTRIN, VSTM2A, DUSP16, STC1, ARHGEF15, RBMS3, BPIFA1, SGCE, MAP4K3, NR4A3, ACTC1, PON1, JAG1, CNN1, MYBPHL, PLCE1, PER1, YAF2, ATP13A4, ESYT3, GPR153, SYNE2, SPTA1,
TEAD1, LAMA2, MACO1, TMEM47, USP43, ADAM22, NAA16, ACER2, NR4A1, PTK2, PHACTR4, FNDC1, CD248, TRPC1, LTBP4, TMEM74B, LATS2, PHLDB2, TNXB, MCAM, MLIP, TIMP3, PRSS12, C9orf40, TRIM16,
PREX2, ADRB3, UPK3B, PDLIM3, SAMD4A, GLIS2, NECTIN3, PKHD1L1, DGAT2, EML1, RUSC2, EOGT, ZMYM1, INSR, RCN2, ABI3BP, PTPN14, NR4A2, ADGRL3, AGMO, GHRL, BACE1, CDH13, SPATA31F3, ERG,
VEGFA, FMO3, STXBP1, MAGI3, EGFL7, PWWP2B, DST, MSRB3, GPR17, ID1, RESF1, KIAA0232, CLXN, CLIP2, CA1, MROH7, ADCY4, PRDM5, EXPH5, CACNA2D1, KLF3, SEC14L3, MYL4, KANK3, CSGALNACT1,
TUBB1, FITM1, PRR18, RBM20, LUM, ACVR1, RASGEF1A, PHLDB1, SEMA3E, PELI1, GLT8D2, MEIS2, RAPGEF5, ANKEF1, EPB41L4B, BNC1, UNC45B, PPP3CA, ARHGEF26, TAL1, CLDN8, TNS2, MICAL2, ART3, UTRN,
EFNB2, BAMBI, NIPAL2, IRS1, ROCK2, PLCG1, PTGFR, ATP2B4, SYNM, NKAIN2, STON2, SNTB2, WDR47, DNAJB4, RTKN2, PKD1, SERTAD1, KRT19, LYSMD2, GPRC5A, EVC2, PRDX5, MYRF, LMO7, NRGN,
FGFBP1, PATJ, P3H4, FREM2, HSPB2, PRKCH, ANO5, SHROOM4, WNK2, MAP3K20, EFHD1, PLXNA2, GCLM, SPRY2, TTC3, NBEA, EPDR1, S100A6, GJD3, SLC7A10, AOX1, RIPOR1, PNPLA5, CD300LG, SMOC1,
MPRIP, NOTCH4, CHRDL1, CYB5A, CHRNB3, RGMB, PARVA, MYL7, NEDD4, EPHA2, WLS, LRP6, ANKRD1, CCDC157, IGFBP6, SPRY4, FEZ2, CRYM, NES, HLF, RBMS1, GRIA1, OCLN, GRP, PCSK6,
BMPR1B, MYO1C, AQP5, DSPP, ILK, PCDH11X, CAV1, SELENOO, EHBP1, MOB4, RSU1, EDN3, CREM, EIF4E3, BMP2, SMTNL2, ADAMTS9, PPP1R13B, TMEM119, TPPP, IGF2, RASGEF1B, GARRE1, FABP1, COL12A1,
GRHL1, PDE3A, SIPA1L2, ZFHX4, SOD1, LRRN4, PLXNA4, DUSP15, SEMA6D, CHRM2, ILF2, DNAJB1, PIK3R1, CLDN15, ALDH1A2, RECK, ROBO1, G0S2, YTHDC1, TOM1L1, TOB1, AVIL, HYAL1, LRTM2, SCNN1B,
GREM2, UPK2, DES, CD99L2, MPP3, PSD3, CAMK2N1, ZNF641, SOX6, NAALAD2, BCORL1, USP46, SAMD5, FIGN, NFIB, ARL5B, RNF141, DOCK6, KIF1B, ALS2CL, CRYAB, LATS1, TSPAN15, CYP2F1, DRP2,
CDKL5, PLB1, CTNNAL1, OLFML2A, SCEL, DGKH, GPRC5B, CNKSR3, CTDSPL, CCN1, IER3, GPX8, ERCC5, MTUS1, CHN1, CIART, FAM76A, CAMTA1, MYCT1, ZDBF2, SMAD6, GRTP1, KLB, GPM6A, C1orf174,
SOD2, DENND2C, TMOD1, TULP3, ME3, ARL13B, HECW2, AMOTL2, PRKD1, CLDN12, HMBOX1, DOCK9, TOR1AIP2, PLS3, SNED1, ALOX12, GNAI1, PLCL1, ZBTB46, SEC14L5, CORO6, MAT2A, PALMD, TGFB2, SLC17A7,
HYCC1, STOX2, CITED1, SH3BP4, CCBE1, RAVER2, REEP1, GPC3, ARHGEF5, CTCFL, LIMS2, BICC1, SOX7, EMP2, MARVELD1, ITIH2, PHF20, TEAD4, HTR2C, ITGA2, TBX18, PKD2, POPDC2, GRIK3, FBXO30,
COQ10B, ADAMTS1, ELOVL6, KIRREL1, PER2, FKBP9, SHROOM2, CCDC8, HAS1, DICER1, TIPE3, SACK1B, RBFOX2, WNT3A, CADPS2, GSTK1, PTGIS, FAT1, MUC16, CLEC3B, RYR2, WT1, B9D1, CRY2, ABCA5,
REV1, ZBTB10, TP53BP2, GPR155, DMGDH, FAT4, NPHP3, ROBO3, IGF1R, PPL, HSPA12A, RAPH1, KLF7, PDE4D, SPTB, PGRMC1, FLRT2

Set: GSE181966_5_v_3_has2_mouse
has2+/ ko mice saline control strain balb/c treated intranasal 8 weeks lung whole homogenate vs has2+/ ko mice 24 chronic ova stimulation strain balb/c treated intranasal ovalbumin 8 weeks lung whole homogenate (RummaGEO, )
Study: GSE181966
Link: https://rummageo.com/term-search?q=GSE181966
